Organism: Homo sapiens
Source: Harmonizome dataset Tahoe Therapeutics Tahoe 100M Perturbation Atlas
Set type: drug perturbation
Association: gene-drug perturbation associations by differential expression of gene following drug perturbation
Measurement: gene expression by RNA-seq

Increased expression (100):
TOP2A NPC1 FLNB TPM3 MTX2 RPS12 SLC35F5 SSRP1 UBA6 SP3 RPL21 PGM3 TM9SF3 PDXDC1 FAT1 BARD1 MSN NCAPG2 FSIP2 RIOK1 AMOTL1 FAM3C CHURC1 YEATS2 ARRDC3
CHIC2 VRK1 NTM GART AZIN1 FBXL5 EIF5AL1 ECPAS RPS3A MTHFD2 FOSL1 SLC39A11 TMEM106B DDX18 IBTK DGKD MYH9 SHOC1 RANGAP1 PVR ARID3B FOXM1 CTTNBP2NL BMP6 DHRS7
RIPK1 SHCBP1 PCMTD2 NT5C3A CSRP1 ATXN1 ASRGL1 MAX KLRC3 CDCP1 POLR2B MMADHC PRCC SLC30A7 SSBP1 KIF1C THUMPD2 DCAF13 ZNF410 DLG5 PSMD11 ESPL1 TNFAIP8 ARFGAP1 ETS1
VIRMA DNAJC7 RBMS2 HNRNPUL2 PRELID2 DEDD KIF14 FBXL4 B4GALT3 CBLL1 ZNF121 CCNC MICU2 VOPP1 CCDC18 RNPS1 PRDM4 DDX1 COPG1 NKD1 SDE2 POLE2 FBRS FBXO45 ANXA5

Decreased expression (100):
GAPDH, FTL, MT2A, TMSB10, VIM, HSPA5, EIF1, ACTG1, PABPC1, RPL19, TFPI2, IER3, HSP90B1, HSP90AA1, TM4SF1, S100A6, PARD3, ZFAND3, S100A10, RBM39, RPL23, RPS4Y1, ERO1A, PDE4D, ARIH1,
TXNRD1, RPLP1, PTK2, PTMA, UBC, AP2B1, AKAP12, DENND4A, ANXA2, CXCL8, RPL8, RPS21, CAVIN1, TPT1, GNAS, GRAMD1B, NFAT5, YWHAZ, HNRNPC, ITGB1, ASH1L, HNRNPA2B1, NOP58, MKLN1, BASP1,
RPS5, RAB1A, RPS16, RAD21, TPI1, DSCAM, LOC112694756, MYL12B, RPS23, ROBO2, RPLP0, PKM, RHOA, CRIM1, THSD4, IGF2, AHNAK, RPS25, CYRIB, SLC2A3, HNRNPU, SLC38A1, HSP90AB1, APP, SEMA3C,
RPL11, FUS, CYP1B1, PITPNC1, RICTOR, LOC102724023, RPL4, RPS15, ASAP1, COXFA4L3, NEDD4L, LDHA, ASPH, CSGALNACT1, ABL2, YWHAE, STAU1, B2M, MAP1LC3B, CALM2, RPL26, PLOD2, MYOF, NQO1, RPL37

Set: Doxycycline (monohydrate)_NCI-H2030
Doxycycline (monohydrate) perturbation in NCI-H2030 cell line (Tahoe Therapeutics)
